Organism: Homo sapiens
Source: Harmonizome dataset LINCS L1000 CMAP Signatures of Differentially Expressed Genes for Small Molecules
Set type: small molecule perturbation
Association: gene-small molecule associations by differential expression of gene following small molecule perturbation
Measurement: gene expression by L1000 assay

Increased expression (26):
- 1060P11.3
- ASNS (asparagine synthetase (glutamine-hydrolyzing))
- CHPT1 (choline phosphotransferase 1)
- CSTA (cystatin A)
- DDIT4 (DNA damage inducible transcript 4)
- DSP (desmoplakin)
- EIF4EBP1 (eukaryotic translation initiation factor 4E binding protein 1)
- GABRP (gamma-aminobutyric acid type A receptor subunit pi)
- IGFBP3 (insulin like growth factor binding protein 3)
- ITPR2 (inositol 1,4,5-trisphosphate receptor type 2)
- KRT18 (keratin 18)
- KRT7 (keratin 7)
- KRT8 (keratin 8)
- LIMCH1 (LIM and calponin homology domains 1)
- LYZ (lysozyme)
- MTHFD2 (methylenetetrahydrofolate dehydrogenase (NADP+ dependent) 2, methenyltetrahydrofolate cyclohydrolase)
- MUC5B (mucin 5B, oligomeric mucus/gel-forming)
- OLFM4 (olfactomedin 4)
- PDGFC (platelet derived growth factor C)
- PHGDH (phosphoglycerate dehydrogenase)
- SERPINA1 (serpin family A member 1)
- SFRP1 (secreted frizzled related protein 1)
- SGK1 (serum/glucocorticoid regulated kinase 1)
- SLC7A11 (solute carrier family 7 member 11)
- TBX3 (T-box transcription factor 3)
- XPOT (exportin for tRNA)

Decreased expression (6):
AQP1, COL5A1, EREG, G0S2, GAL, HSPA2

Gene set: BRD-K33720404_-666_VCAP_24.0_h_10.0_um
